# BRD-K90382497_GW-843682X_LNCAP_3_h_1.11_um

Organism: Homo sapiens
Source: Harmonizome dataset LINCS L1000 CMAP Signatures of Differentially Expressed Genes for Small Molecules
Set type: small molecule perturbation
Association: gene-small molecule associations by differential expression of gene following small molecule perturbation
Measurement: gene expression by L1000 assay

Increased expression (47):
- DDX3Y (DEAD-box helicase 3 Y-linked)
- CKB (creatine kinase B)
- EIF4G1 (eukaryotic translation initiation factor 4 gamma 1)
- MAP1B (microtubule associated protein 1B)
- DST (dystonin)
- MUC5B (mucin 5B, oligomeric mucus/gel-forming)
- SLIT2 (slit guidance ligand 2)
- RELB (RELB proto-oncogene, NF-kB subunit)
- FOXF1 (forkhead box F1)
- MAN2B1 (mannosidase alpha class 2B member 1)
- PLS3 (plastin 3)
- TCF4 (transcription factor 4)
- F13A1 (coagulation factor XIII A chain)
- TPPP3 (tubulin polymerization promoting protein family member 3)
- CASP3 (caspase 3)
- ACTA1 (actin alpha 1, skeletal muscle)
- DARS1 (aspartyl-tRNA synthetase 1)
- MAF (MAF bZIP transcription factor)
- MICAL2 (microtubule associated monooxygenase, calponin and LIM domain containing 2)
- COX7A1 (cytochrome c oxidase subunit 7A1)
- IGFBP5 (insulin like growth factor binding protein 5)
- SLC25A13 (solute carrier family 25 member 13)
- DES (desmin)
- NUPR1 (nuclear protein 1, transcriptional regulator)
- RGS1 (regulator of G protein signaling 1)
- TSC22D3 (TSC22 domain family member 3)
- MEF2C (myocyte enhancer factor 2C)
- MTCL1 (microtubule crosslinking factor 1)
- COQ8A (coenzyme Q8A)
- DLK1 (delta like non-canonical Notch ligand 1)
- ANO1 (anoctamin 1)
- TYMS (thymidylate synthetase)
- TSPAN8 (tetraspanin 8)
- CFD (complement factor D)
- DKK1 (dickkopf Wnt signaling pathway inhibitor 1)
- SLC1A4 (solute carrier family 1 member 4)
- EIF1AY (eukaryotic translation initiation factor 1A Y-linked)
- RAB40B (RAB40B, member RAS oncogene family)
- SCRG1 (stimulator of chondrogenesis 1)
- GADD45A (growth arrest and DNA damage inducible alpha)
- HSPB8 (heat shock protein family B (small) member 8)
- PLAGL1 (PLAG1 like zinc finger 1)
- CLU (clusterin)
- EPHA3 (EPH receptor A3)
- CDKN2A (cyclin dependent kinase inhibitor 2A)
- S100P (S100 calcium binding protein P)
- IL6ST (interleukin 6 cytokine family signal transducer)

Decreased expression (49):
HACD3, ADGRG6, FSTL1, FASTKD5, MBOAT7, SLC6A14, FZD2, PCCB, CARHSP1, GATA2, CRYBG1, LPCAT1, EIF5A, CD52, TCIM, CAST, CDC42, SLC5A3, DPYD, UGT2B28, COL3A1, MEGF9, HOPX, FCN1, MALL,
MRPS16, CXADR, S100A12, CPS1, GPRC5A, SCUBE2, SLC1A1, PALLD, TPD52L1, TCF7L2, AQP3, SUSD4, VCAN, GJA1, ECM1, ACP3, ALDOB, SMCO4, IDH1, ANXA1, SC5D, NOX4, PTGER4, 1060P11.3
